Alzheimer Drug Candidate Fatty GSE93678 1
Mus musculus, Enrichr library RNAseq Automatic GEO Signatures Mouse

Study: GSE93678
Set type: genes differentially expressed between conditions of a GEO RNA-seq study

Up-regulated or higher (250):
Abi3, Adgre1, Aif1, Ang, Anxa3, Apbb1ip, Apobec3, App, Aqp4, Arhgap30, Arhgap45, Arhgdib, Arl11, Arpc1b, Asb10, Aspg, Axl, B2m, Baiap2l2, Bcl2a1b, Bcl3, Bin2, Bst2, C1qa, C1qb,
C1qc, C3ar1, C4b, C5ar2, Capg, Ccl3, Ccl6, Cd14, Cd180, Cd22, Cd300c2, Cd33, Cd37, Cd44, Cd48, Cd52, Cd53, Cd63, Cd68, Cd74, Cd84, Cd86, Cd9, Cebpa, Clec7a,
Clic1, Col27a1, Csf1, Csf1r, Csf2rb, Csf3r, Cst3, Cst7, Ctsa, Ctsb, Ctsc, Ctsd, Ctsh, Ctsl, Ctss, Ctsz, Cx3cr1, Cxcl10, Cxcl16, Cxcr4, Cyba, Cybb, Cybrd1, Cyth4, Dock2,
F11r, Fcer1g, Fcgr1, Fcgr2b, Fcgr3, Fcrl2, Fermt3, Fes, Fgfrl1, Flnc, Fmnl3, Fyb1, Gfap, Ggta1, Gngt2, Golm1, Gpnmb, Gpr183, Gpr34, Gpr65, Gpr84, Grn, Gusb, H2-Ab1, H2-D1,
H2-DMb1, H2-K1, H2-M3, H2-Oa, H2-Ob, Havcr2, Hcar2, Hcls1, Hexa, Hexb, Hk2, Hk3, Hpgds, Hpse, Hvcn1, Ifi204, Ifi27, Ifi27l2a, Ifi35, Ifit3, Ifit3b, Ifitm3, Igf1, Il10ra, Il4i1,
Inpp5d, Irag2, Irf5, Irf8, Irgm1, Itgam, Itgax, Itgb2, Itgb5, Klhl6, Lag3, Lair1, Lamp2, Lamr1-ps1, Laptm5, Ldlr, Lgals3, Lgals3bp, Lgi4, Lgmn, Lilrb4a, Lilrb4b, Ly86, Ly9, Lyn,
Lyz2, Mafb, Mamdc2, Man2b1, Man2b2, Milr1, Mlxipl, Mpeg1, Mrc2, Msn, Myo1f, Naip2, Naip5, Naprt, Ncf1, Ncf2, Nckap1l, Npc2, Tec, Nsdhl, Oasl2, Olfml3, Osmr, P2ry13, Pald1,
Parp3, Parp9, Parvg, Pbxip1, Pdcd1, Pdpn, Pik3ap1, Plau, Pld4, Plek, Plxdc2, Pon3, Ppp1r3b, Prnp, Pros1, Psmb8, Ptgs1, Ptpn6, Ptprc, Pycard, Rab7b, Rac2, Rasal3, Rnase4, Rnaset2b,
S100a6, Samsn1, Scrib, Selplg, Serpina3n, Spp1, Sh3bp2, Siglecf, Siglech, Slamf9, Slc11a1, Slc14a1, Slc15a3, Slc37a2, Lat2, Slco2b1, Snx20, Sp110, Spi1, Sqle, St14, Stard4, Syngr2, Tap1, Tbxas1,
Tcirg1, Tcn2, Tent5c, Tgfb1, Tgfbr1, Tgfbr2, Tifab, Tlr13, Tlr2, Tlr7, Tmem176a, Tmem176b, Tnfrsf1a, Lcp1, Traf3ip3, Trem2, Treml2, Trim30a, Tyrobp, Ucp2, Unc93b1, Vav1, Vim, Vsir, Xaf1

Down-regulated or lower (250):
4921524J17Rik, 9430015G10Rik, A430005L14Rik, Aanat, Acot2, Actl6b, Actn2, Actr10, Adora2a, Adra2c, Adrb1, Ahcy, Ahdc1, AK010878, Ankdd1b, Apln, Arhgap15, Arid5a, Arl4d, Arpp21, Asic1, AU021092, Baiap2, Bcl6b, Bdnf,
Blzf1, Bnip5, Brdt, Btbd17, Btg3, Cabp7, Cacng4, Camk1g, Camk2n2, Camta1, Cbarp, Ccdc184, Ccl27b, Ccnh, Cd160, Cdk5rap1, Cdkl4, Celf3, Cenps, Chrm4, Chrnb3, Clpx, Cnep1r1, Cntn4, Coq10b,
Cpne5, Crem, Dimt1, Dio3, Doc2a, Doc2b, Drd2, Dusp1, Dusp14, Dusp5, Dusp6, Dusp7, Dusp8, Dyrk3, Edc3, Efcab3, Egr1, Egr2, Egr4, Elmod1, Elp6, Emx2, Epha7, Epha8, Etnppl,
Ezr, Fam107a, Fam131c, Fam163b, Fam43a, Fancf, Fbxo46, Fbxo9, Fermt1, Fndc5, Fndc9, Fos, Fosb, Fzd2, Gadd45b, Gcnt4, Rgs16, Gdpd1, Gls2, GM21967, Gm28551, Gm9892, Gnb5, Gng7, Gpr158,
Gpr3, Gpr83, Gpr88, Gprasp1, Grm4, Gstm5, Hcn1, Herpud2, Hrh3, Hrk, Hspa14, Ier5l, Igflr1, Irf2bpl, Jun, Junb, Jund, Kcnab1, Kcnip3, Kirrel2, Klf10, Klf14, Krt80, Lamc2, Lamtor3,
Lgi1, Lhx2, Lhx6, Lmnb2, Lrrtm3, Mak16, Map3k6, Mapk1ip1, Marcksl1, Mdfic2, Me3, Med6, Mest, Mex3d, Mfge8, Midn, Mier3, Mnt, Mxd3, Mxi1, Myh7, Mylk3, N4bp3, Nab2, Nap1l5,
Nat8f3, Ndn, Ndufs4, Nectin1, Nhsl3, Arc, Nova1, Nr1d1, Nr2f2, Nr4a1, Nrip1, Nrsn1, Nsmf, Numbl, Pak6, Pamr1, Papolg, Pcsk9, Pde1b, Per1, Phf13, Pim1, Plcb1, Plekha7, Plpp6,
Pnrc1, Polq, Rbp4, Pou3f1, Pou3f3, Ppp1r3g, Ppp2r2a, Prdm8, Prpf38a, Ptpn5, Rab11b-ps2, Rab30, Radil, Rap1gap, Rasd2, Rfx1, Rnf39, Rnf44, Rps6kl1, Rtl1, Rxrg, Scnn1a, Senp8, Serpini1, Sertad1,
Sfrp2, Sh2d3c, Sik1, Six3, Skil, Slc25a12, Slc27a3, Slc38a9, Slit2, Smco3, Sox8, Spata2l, Spry2, Srp19, Srp54b, Sst, Syndig1l, Syt13, Sytl2, Tamalin, Tcap, Timp4, Tmcc2, Tmem130, Tmem178,
Tmem67, Tpd52l1, Trhde, Trim16, Tsc22d3, Ttc41, Tunar, Ube2b, Unc5a, Vgf, Vill, Vsnl1, Vstm5, Wnt4, Xrcc6, Yaf2, Zbtb38, Zbtb45, Zcchc18, Zdbf2, Zfp574, Zfp582, Zfp94, Zmat4, Zmiz2
